Organism: Rattus norvegicus
Source: Enrichr library DrugMatrix
Set type: genes differentially expressed in rat or human cells and tissues after a compound
Resource: https://ntp.niehs.nih.gov/drugmatrix/

Up-regulated or higher (314):
Csad, Rack1, Hacl1, Sult1b1, Snrpel1, Psma4, Tpt1, Akr7a3, Proc, Asgr2, Sds, Txndc15, Junb, Rab29, Fabp1, C1qbp, Serpina10, Cuta, Sdhb, Sc5d, Khk, Xylb, LOC679725, Plau, RGD1564906,
Lrpprc, Eif4ebp1, Ypel3, Asgr1, Psat1, Mrpl41, Pigr, Akr1c3, Cox7a2l, Nipsnap3a, Mpnd, Ibsp, Nme2, Ndufa5, Gstm1, Gsta3, Pah, Aspg, Mrpl32, Sparc, Mlycd, Aif1, Ehhadh, Gstt3, Dmac1, Apoa5,
Arg1, Ncln, Tst, HSD3B, Tuba1b, Acyp1, Naxe, Ywhah, Tmt1a, Psmb10, Psmd4, Itpa, Herpud1, Cyp4f6, A2m, Tceal9, Pmm2, Vrk3, Atp6v1f, Gne, Npc2, Sod1, Atp5mc2, Adtrp, Gsta2,
Dazap1, Nedd4, Pacc1, Nop53, Psma6, Psma2, Pop5, Apoa1, Timm23, Dpp4, Cnpy3, Stap2, Tram1, Itih4, Puf60, Lamp2, Sult1e1, Olig1, Cbr4, Il6r, Slc6a13, Araf, Lgals8, Serpina3n, Uxt,
Bcas2, Acsl4, Vdac2, Uox, Gspt1, Tmem11, Psme2, Ca5a, Serbp1, Klf9, Gjb1, Tagln2, Lsr, Hprt1, Immt, Pemt, Mat1a, Lcn2, Ugdh, Trappc6a, Tmem176a, Mrps24, Srsf11, Cyp2e1, Pcolce,
Got2, Hadh, Ndufb5, Rnf5, Abcb11, Rnf130, Ftcd, Vps25, Pfkfb1, Dctpp1, Slc37a4, Eif4e2, Upb1, Cr1l, Pgcka1, Nr1i2, Ndufb8, Retreg1, Gphra, Gadd45gip1, Trap1, Cd302, Timm13, Pold4, Hand1,
Rpl18, Hsd17b2, Acaa1b, Mbl1, Snrpb, Gstp1, Mif, Acat1, Fcna, Mrpl9, Bri3, Stat2, Cpq, Ap2m1, Plekhb1, Cxcl1, Atp5pb, Acadl, Sub1, Rdh11, Ssr2, Enpp2, Arf5, Adss2, Rps19,
Ctsd, Calm2, Slc22a1, Rpl10a, Tmem14c, Pdia5, Txn1, Ccs, Dram2, Trappc1, Nqo1, Hoga1, Vps29, RGD1561181, Rsl1d1, Polr2i, Macroh2a1, Cela1, Eif2s1, Shmt2, Ctsl, Prdx4, Cd63, Rdh16, Rpl32,
G0s2, Lars1, Gusb, C9, Ppm1a, Slc3a2, F10, Uqcrc2, Timm8a1, Glyatl2, Slc26a8, RGD1565157, Imp3, Btf3, Nupr1, Fcgrt, Mrpl27, Col4a1, Bsg, Dnajc15, Ube2b, Sec23b, Eif2s2, Cideb, Gchfr,
Rps20, Ethe1, As3mt, Mcee, Cpt1a, Timm17b, Micos10, Fetub, Cd14, Babam2, Sec11a, Cxhxorf38, Rps10, Stmp1, Urod, Cyp1a2, Ninj1, Bex3, Vmp1, Aadac, Nr1h4, Fabp7, Mpst, Txnip, Plg,
Creg1, Mterf4, Orm1, Ahcy, Grpel1, Copb2, Akr1d1, Cnppd1, Tmem256, Fmo5, Farsb, Hddc3, Tln1, Ptgr1, Serping1, Pbld1, Havcr1, C1qa, Ubl4a, Cyp2a2, Icam1, Rpl6, Cisd1, Il1rap, Eif4a1,
Tmed10, Ndufa3, Rps15, Shfl, Acads, Rab11a, Stat3, Urah, Nsa2, Emc3, Fmo1, Decr1, Atp5mc1, Mrpl28, Pmvk, Ppp1ca, Naxd, Mst1, Slc25a20, Dpys, C5h1orf50, Acaa2, Sar1b, Pnpla2, Hpn,
Bola1, Slc25a33, Rpl23, Ephx1, Iars1, Use1, Gadd45a, Tbca, Rpsa, Bcap31, Gys2, Hspa8, Tyrobp

Down-regulated or lower (286):
C1h11orf58, Plaat3, Hmga2, Mtarc2, Psmd2, Mtarc1, Eif5, Pabir1, Glod5, Mal2, Mrpl17, Sult2a1, Pcbp1, Cavin3, RGD1565889, Xpo7, Serp1, Me1, Echs1, Selenow, Serpina3c, Tm9sf2, Popdc2, Sqor, Rbm10,
Serf2, Perp, Tmbim6, Cyp2c11, Pon1, Scp2, Tsku, Wbp1l, Psmc1, Fez2, Fads1, Dpyd, Pxmp2, Plk2, Serpini2, Mrfap1, Lamp1, Echdc2, Rcbtb2, Gda, Fbp1, Znrf1, Katnbl1, Dusp2, Dnajc3,
LOC120101643, Sigmar1, Ube2z, Cyp2c22, Nfe2l2, C4bpa, Smad5, Hmgcs1, Cmbl, Ces1c, Tsen34, Gdi2, Stac3, Rpl39, Ebp, Emc2, C3, Dapk1, Tmem150a, Psmb4, Sypl1, Ghdc, Slc38a3, Serpina11, Comt,
Idi1, Hmgcr, Acox1, Fbxw5, Faap24, Osgin1, Adh1c, Rbm8a, Lage3, Abi1, Acss2, Gck, Rab5if, Eif4g2, Ldhal1, Tubb4b, Alad, Aldh6a1, Cyp3a23-3a1, Smpd1, Gc, Eef2, Serpina3m, Mpc1, Psma1,
Slc25a3, Hrg, Pecr, Prpsap2, Grhpr, CES5, Cyp2f4, Ccl6, Hnrnpm, Trnt1, Itih3, Ldha, Pdia4, Mrps5, Psmg1, Ppp1r3c, Hspa5, Gbe1, Cyp51, Tfrc, Enpp3, Glul, Gamt, Slc25a25, Ankrd13c,
Capn15, C4bpb, Cyp2c6, Rarres2, LOC120102456, Ndufb7, Adora3, Ca3, Rps3a, Pgrmc2, Vps51, Cxcl12, Ugt2b15, Asic3, Prelid1, Ebpl, Mdh2, Copz1, Hal, Cdc42, Cdc50a, Lamtor2, Slco2b1, Maob, Cyb5a,
Larp4b, Ddc, Uso1, Kynu, Snrnp25, Tprg1l, Acly, Nlgn2, Pgap6, Slc25a30, Tat, Napa, Tent2, G6pc1, Acta2, Slc19a2, Slpi, Apoe, Cyp7a1, Pgk1, Slc10a1, Tmed9, Sumo3, Hp, Rnase4,
Atp5mc3, Dstn, Ttc13, Scn4a, Sult1a1, Wapl, Fth1, Depp1, Emc10, Banf1, Acox2, Atp6v0b, Gk, Canx, Sephs2, Pts, Irak1, Sec22b, Pnp, Tmem9b, Alb, Ugp2, Nrep, Eef1b2, Mfn2,
Reep6, Nubp1, Rad23b, Inhbe, Pitpnb, Rida, Slc22a18, Baat, Mgat4b, Acsl1, Msmo1, Usp3, Ubqln1, Bckdhb, Akr1a1, P4hb, Nudt7, Selenop, Iah1, Cth, Crot, Tsc22d1, Psmb3, Mgst1, UGT1A6,
Serpind1, Rrp7a, Kcna2, Bkgd, Ctdsp1, Eci3, Cyp3a18, Pck1, Ak3, Fam120a, Azgp1, Rpl29, Vdac3, Insig2, Ran, Timm10, Prdx1, Lcat, Adipor2, Stard10, Chmp5, Erlin1, Fbxo9, Nsdhl, C17h6orf62-ps1,
Pxmp4, Prodh2, Srd5a1, Abtb2, Sap18, Esd, Cdh1, Cd36, Cd74, Hsd17b6, Rpl10, Cops4, Akr1c14, Dgat2, Apcs, Nit2, Isca2, Ppp4r3a, Hspe1, Nr0b2, St3gal6, Hspb3, Map2k5, Ube2g1, Fasn,
Chpt1, Phb2, Cdh17, Amfr, Mvd, Atp5f1a, LOC302085, Gucy1b2, Peli1, Atp5po, Plpp3

Set: Carmustine-4 mg/kg in Corn Oil-Rat-Liver-1d
